# LJP006 HCC515 24H-PHA-793887-0.12

Organism: Homo sapiens
Source: Enrichr library LINCS L1000 Chem Pert
Set type: genes differentially expressed after treatment with a drug or compound
Resource: https://clue.io/

Up-regulated or higher (55):
MACF1, SLC12A2, DAB2, DUSP6, CCDC92, FN1, FABP4, TPD52, H2BC12L, SAT1, CD52, MYL9, KIFBP, ABCG1, SERPINE1, SEL1L3, KDM5D, LRP4, TGFBI, HEBP2, G0S2, EIF1AY, YBX3, ANXA2, TPP1,
CCND1, H2BC12, ZNF91, H1-2, UCP2, SOX9, H2BC5, NPTX2, BEX1, RSRP1, ACOT9, SMARCA1, CFB, CXADR, C3, H2AC6, CAMK2N1, ABCC3, TXNIP, ANXA4, EZR, MYO6, DDX3Y, A2M, F2RL1,
LGMN, ZBTB38, HSP90B1, PECAM1, RPS4Y1

Down-regulated or lower (105):
MEGF9, GATA2, HMGB2, SCYL3, CXCL10, LTF, ESPL1, SFRP1, TYRP1, PMP22, TRIP13, CDK1, NFIB, KIF14, TLE4, HMMR, PRG2, S100A12, PRC1, CENPF, DLGAP5, IGKC, HBD, GAS1, GPNMB,
BUB1, CRISP3, KRT15, RRM2, PCLAF, POLE2, TYMS, SAP30, TACC3, SLC37A4, RGS2, SPC25, ADI1, CEP55, PDE4B, LUM, PBK, GULP1, JCHAIN, CDC20, CKS1B, FOXM1, DCT, SUV39H1, AURKB,
HOPX, ASPM, CLC, YKT6, MAD2L1, MKI67, CSF2RB, PRIM1, DEPDC1, MELK, PAN2, PSRC1, SERPINB2, CCNA2, KIF4A, CXCL12, KIF18B, IGL, ESR1, RACGAP1, TCFL5, XIST, CENPU, PTGER4, TPX2,
IGHM, KIF20A, VCAN, CENPA, KIF15, NCAPD2, CDKN3, SORL1, CCNI, KIF11, BIRC5, BUB1B, CENPE, NEK2, TTK, DTL, ZEB2, NDC80, MYBL2, MCM10, APOBEC3B, ANP32E, PLAT, SMC4, CCNF,
AURKA, CA1, TOP2A, PLK1, GTSE1
